Organism: Homo sapiens
Source: Harmonizome dataset LINCS L1000 CMAP Signatures of Differentially Expressed Genes for Small Molecules
Set type: small molecule perturbation
Association: gene-small molecule associations by differential expression of gene following small molecule perturbation
Measurement: gene expression by L1000 assay

Increased expression (71):
- SIDT2 (SID1 transmembrane family member 2)
- PCK2 (phosphoenolpyruvate carboxykinase 2, mitochondrial)
- CTH (cystathionine gamma-lyase)
- CITED2 (Cbp/p300 interacting transactivator with ED-rich tail 2)
- CDKN1B (cyclin dependent kinase inhibitor 1B)
- TCF4 (transcription factor 4)
- IGKV4-1 (immunoglobulin kappa variable 4-1)
- CRYAB (crystallin alpha B)
- RELN (reelin)
- H1-10 (H1.10 linker histone)
- ADGRG2 (adhesion G protein-coupled receptor G2)
- MAOA (monoamine oxidase A)
- SYT1 (synaptotagmin 1)
- IFI44L (interferon induced protein 44 like)
- KLF4 (KLF transcription factor 4)
- RPS4Y1 (ribosomal protein S4 Y-linked 1)
- ASNS (asparagine synthetase (glutamine-hydrolyzing))
- PAN2 (poly(A) specific ribonuclease subunit PAN2)
- VCAN (versican)
- ASS1 (argininosuccinate synthase 1)
- HERPUD1 (homocysteine inducible ER protein with ubiquitin like domain 1)
- PSPH (phosphoserine phosphatase)
- GLUL (glutamate-ammonia ligase)
- WARS1 (tryptophanyl-tRNA synthetase 1)
- FGFR3 (fibroblast growth factor receptor 3)
- TNFSF10 (TNF superfamily member 10)
- CST3 (cystatin C)
- ZMIZ1 (zinc finger MIZ-type containing 1)
- HSPB8 (heat shock protein family B (small) member 8)
- CFD (complement factor D)
- CPVL (carboxypeptidase vitellogenic like)
- MYLIP (myosin regulatory light chain interacting protein)
- PLCB1 (phospholipase C beta 1)
- PSAT1 (phosphoserine aminotransferase 1)
- NUPR1 (nuclear protein 1, transcriptional regulator)
- RARRES1 (retinoic acid receptor responder 1)
- CDH6 (cadherin 6)
- HSD17B11 (hydroxysteroid 17-beta dehydrogenase 11)
- HAUS4 (HAUS augmin like complex subunit 4)
- NPTX2 (neuronal pentraxin 2)
- H1-2 (H1.2 linker histone, cluster member)
- TUBA1A (tubulin alpha 1a)
- H2BC5 (H2B clustered histone 5)
- XBP1 (X-box binding protein 1)
- ADD3 (adducin 3)
- HERC6 (HECT and RLD domain containing E3 ubiquitin protein ligase family member 6)
- PIP5K1B (phosphatidylinositol-4-phosphate 5-kinase type 1 beta)
- KCNJ8 (potassium inwardly rectifying channel subfamily J member 8)
- MSRA (methionine sulfoxide reductase A)
- LY6E (lymphocyte antigen 6 family member E)
- TSC22D3 (TSC22 domain family member 3)
- ABHD4 (abhydrolase domain containing 4, N-acyl phospholipase B)
- ATP1B3 (ATPase Na+/K+ transporting subunit beta 3)
- SDC2 (syndecan 2)
- KCNJ16 (potassium inwardly rectifying channel subfamily J member 16)
- NEFL (neurofilament light chain)
- 1060P11.3
- IGFBP5 (insulin like growth factor binding protein 5)
- TMT1A (thiol methyltransferase 1A)
- CRIP1 (cysteine rich protein 1)
- PIR (pirin)
- KRT5 (keratin 5)
- KRT19 (keratin 19)
- VAV3 (vav guanine nucleotide exchange factor 3)
- CXCL12 (C-X-C motif chemokine ligand 12)
- PHGDH (phosphoglycerate dehydrogenase)
- VLDLR (very low density lipoprotein receptor)
- BEX1 (brain expressed X-linked 1)
- VSNL1 (visinin like 1)
- ADCY1 (adenylate cyclase 1)
- KRT13 (keratin 13)

Decreased expression (94):
SLC39A8, F2RL1, SORL1, RRS1, DUSP6, SPON1, BHLHE40, ARHGDIB, PLAUR, EGR1, CHI3L1, INAVA, REEP5, CCDC86, SEMA3C, ENC1, GOLM1, SFTPB, CCL20, SERPINE2, LIF, SERPINB9, F3, ALDH1A3, HES1,
TFF3, IER2, GBP1, PHLDA1, CCN2, CTSS, CXCL8, LAMC2, ARHGEF2, ARL4C, EGR2, ZNF395, RGS13, GEM, TSPAN8, MGLL, COL4A2, HBEGF, UAP1, DUSP4, JMJD6, PTGS1, SAMSN1, PLEK2, PAM,
STC1, ADRB2, MYC, ZFP36L1, TFF1, CCND1, IL1B, LTF, BMP2, IL13RA2, FOSL1, EVI2A, ETV1, TPD52, G0S2, PHLDA2, SOX9, BCL2A1, STK17A, IFI16, EGR3, STX1A, CXCL1, ALOX5AP, BIK,
AMIGO2, NEDD4L, RPIA, MYOF, CD24, IL32, IER3, IL4R, ITGA6, HMGA2, GPRC5A, FBP1, TMEM158, EREG, CAVIN1, OSBPL10, TPM4, EPHA2, RPS6KA3

Gene list: BRD-K50168500_canertinib_MCF10A_3_h_3.33_um
